Gene list: LJP006 A549 24H-CGP-60474-10
Species: Homo sapiens
Database: Enrichr library LINCS L1000 Chem Pert
Set type: genes differentially expressed after treatment with a drug or compound
Resource: https://clue.io/

Up-regulated or higher (149):
MT1F, PLAAT4, EPCAM, ENPP2, TNFSF10, LTBP1, OLR1, CCN1, GPM6A, HLA-C, TPP1, CP, HLA-DQA1, PALMD, PLAGL1, MFAP5, SHANK2, GPM6B, ADRB2, TMEM47, HLA-G, CSF2RB, PSPH, AOX1, PCSK6,
NYNRIN, FOSB, ATF3, JAM2, SERPINE1, ALDH5A1, FMO2, VTCN1, BACE2, MGP, EGR1, DNAJC10, IDO1, FMO3, HEG1, LEPR, VAMP8, FCGR1BP, CCL4, MFAP2, C3, MT1G, CRP, TSPAN7, CILP,
TMSB15A, ANO1, TMPRSS3, SERPING1, PRKAR2B, IFITM2, ECM2, FOLH1, PLAU, PTGS1, MT1X, OPTN, CLU, SORD, MT1H, COL11A1, GPNMB, TF, MEIS2, ATP2C1, SSR4, EFEMP1, FOLR1, GHR, VDAC1,
IFITM1, DHCR24, RARRES2, ADH1B, EXPH5, FBLN1, REEP5, SLC35A3, RGCC, HP, HLA-DPB1, CCP110, RBP1, IL1R1, CPM, VNN1, VAT1, PRSS21, SFRP1, COL3A1, NMU, EPAS1, EIF5A, FOS, RUNX1T1,
G0S2, AMFR, TMEM45A, HLA-B, HGF, QDPR, MXRA7, MXRA5, AK4, LRBA, CFB, RSU1, MT1M, PXDN, SMARCA4, CADM1, CHMP4A, THY1, PLVAP, CFI, RAC2, SCP2, PFN2, CCL8, AOC1,
DSP, BLNK, CHI3L1, STC1, ANXA3, ERBB4, GATA2, SERPINA5, HCAR3, F3, ORM1, SLPI, MT1E, IFITM3, TIMP3, PRDX2, ASPN, LSR, SERPINA3, KRT19, SULF1, MUC1, CAPG, CYBRD1

Down-regulated or lower (79):
TIPARP, GSPT2, HMOX1, JMJD6, CEBPB, TOMM70, HMGCS1, PRP4K, TMEM97, CCNA2, AMD1, ZNF207, GPX2, CDC42EP4, DDIT4, IPO7, POLE2, PPM1D, HSPA8, MYO10, RPL36AL, BTG1, CXCL14, TOB1, DKK1,
HPGD, BAG3, CCNB2, TACC2, GINS1, EPS8, ATP1B1, WASHC4, CTBP2, GEMIN4, PSMD12, NRIP1, THAP11, HNRNPH1, IMP3, NOP56, CDK7, DNAJB1, CSNK1D, LRP4, RIOX1, RGS2, TOP2A, RNPS1, AURKA,
HSPH1, HOPX, H2AX, ARHGEF3, FBL, CANT1, MARCKS, TIMM9, TMPO, DNAJA1, HSPA2, MAP7, JADE2, HSPA1A, GDF15, SGK1, USP7, PCNA, RRS1, NOL11, KEAP1, IRS2, KPNA2, TLR4, PSMD11,
ZNF217, HOXC6, CHORDC1, SMAD3
